# CPC006 U937 6H-zm 336372-102.71

Organism: Homo sapiens
Source: Enrichr library LINCS L1000 Chem Pert
Set type: genes differentially expressed after treatment with a drug or compound
Resource: https://clue.io/

Up-regulated or higher (134):
TAF6, RASA1, LRBA, ATXN2L, PPIA, MAGOHB, CD3E, ZXDB, CPD, FRMPD4, ALDH7A1, EMILIN1, CYP2W1, LILRA6, C2CD5, KAT8, ARHGAP22, ANXA2P2, CEP72, VAPB, BABAM2, ZSCAN5A, AHCY, NPAS2, HUS1,
REEP5, GCLC, KHDRBS2, IPO9, NRXN3, ADCY2, PPP2R5D, ATP2B1, ATP2B3, TRIM2, BTF3P11, TAF1A, KATNA1, NSDHL, TATDN2, GALE, DLG1, EI24, MGRN1, HNRNPA3, COPS8, ITGA4, ACTL7A, PLCE1, ALDOB,
CARTPT, ZSWIM1, ADH5, HAVCR1, CEP76, CALCRL, HUNK, TARBP1, TANC2, ZWINT, ARHGAP12, ITGB4, ATP6V1E1, NALF2, SLC27A3, DTNA, MPZL1, MACIR, CDC5L, CALY, CELSR3, P4HA2, IMPDH1, ATP1B1, HNRNPR,
UCP3, MFNG, TEAD3, H1-10, TAF4, TRPM3, ACD, NFIB, CDV3, CUL9, DAPK1, TALDO1, ODR4, TPI1, ABR, ANXA2P1, KRT31, FXR1, CAPG, KIAA0753, APOF, LAMP2, MRPL15, KCNA2, ASRGL1,
ITGA8, IDH3G, ASS1, KHDRBS1, ITPR1, PPFIBP2, CCT8L2, BIN1, NUBP2, LGR5, WFDC8, DYNC1LI2, ALG8, PGAM1, CROCCP3, CDH3, ATP6V0A1, MSX1, AP3B1, CAMK4, TRIM13, CCND2, CTSZ, XK, FBXO9,
FAM149B1, JUN, C1D, FGF14, GMFB, CTSL, TBC1D1, EEF1D, DCAF11

Down-regulated or lower (75):
- ADAMTS2 (ADAM metallopeptidase with thrombospondin type 1 motif 2)
- ADGRB1 (adhesion G protein-coupled receptor B1)
- AIMP2 (aminoacyl tRNA synthetase complex interacting multifunctional protein 2)
- ALDH9A1 (aldehyde dehydrogenase 9 family member A1)
- ALDOA (aldolase, fructose-bisphosphate A)
- ANKRD12 (ankyrin repeat domain 12)
- ARHGAP28 (Rho GTPase activating protein 28)
- ARID3B (AT-rich interaction domain 3B)
- ASAP3 (ArfGAP with SH3 domain, ankyrin repeat and PH domain 3)
- ASGR1 (asialoglycoprotein receptor 1)
- ASGR2 (asialoglycoprotein receptor 2)
- ATXN7L1 (ataxin 7 like 1)
- BAHD1 (bromo adjacent homology domain containing 1)
- BCAN (brevican)
- BCLAF1 (BCL2 associated transcription factor 1)
- BPESC1 (blepharophimosis, epicanthus inversus and ptosis candidate 1)
- BRCA2 (BRCA2 DNA repair associated)
- CACNB1 (calcium voltage-gated channel auxiliary subunit beta 1)
- CALML4 (calmodulin like 4)
- CCDC91 (coiled-coil domain containing 91)
- CCND3 (cyclin D3)
- CD59 (CD59 molecule (CD59 blood group))
- CD81 (CD81 molecule)
- CENPC (centromere protein C)
- CEP57 (centrosomal protein 57)
- CHD4 (chromodomain helicase DNA binding protein 4)
- CLEC1B (C-type lectin domain family 1 member B)
- CLEC2B (C-type lectin domain family 2 member B)
- CLPTM1 (CLPTM1 regulator of GABA type A receptor forward trafficking)
- CNOT3 (CCR4-NOT transcription complex subunit 3)
- CNOT8 (CCR4-NOT transcription complex subunit 8)
- COG7 (component of oligomeric golgi complex 7)
- COL11A2 (collagen type XI alpha 2 chain)
- CPOX (coproporphyrinogen oxidase)
- CYP3A43 (cytochrome P450 family 3 subfamily A member 43)
- DHRS9 (dehydrogenase/reductase 9)
- DPP6 (dipeptidyl peptidase like 6)
- EGOT (eosinophil granule ontogeny transcript)
- EHD2 (EH domain containing 2)
- EIF4E2 (eukaryotic translation initiation factor 4E family member 2)
- EML3 (EMAP like 3)
- ERN1 (endoplasmic reticulum to nucleus signaling 1)
- FAM13A (family with sequence similarity 13 member A)
- FOXG1 (forkhead box G1)
- GP2 (glycoprotein 2)
- H2BC11 (H2B clustered histone 11)
- HCG4B (HLA complex group 4B)
- HEMK1 (HemK methyltransferase 1, mitochondrial release factors N(5)-glutamine)
- HFE (homeostatic iron regulator)
- HSPH1 (heat shock protein family H (Hsp110) member 1)
- IFI44L (interferon induced protein 44 like)
- IGHM (immunoglobulin heavy constant mu)
- IKBKB (inhibitor of nuclear factor kappa B kinase subunit beta)
- JPT2 (Jupiter microtubule associated homolog 2)
- LINC00588 (long independently transcribed non-coding RNA 588)
- LPGAT1 (lysophosphatidylglycerol acyltransferase 1)
- LRP10 (LDL receptor related protein 10)
- MCM3 (minichromosome maintenance complex component 3)
- MELK (maternal embryonic leucine zipper kinase)
- MTNAP1 (mitochondrial nucleoid associated protein 1)
- NET1 (neuroepithelial cell transforming 1)
- NOTCH1 (notch receptor 1)
- NRCAM (neuronal cell adhesion molecule)
- PEA15 (proliferation and apoptosis adaptor protein 15)
- PELO (pelota mRNA surveillance and ribosome rescue factor)
- PLXNA1 (plexin A1)
- PRKAR1A (protein kinase cAMP-dependent type I regulatory subunit alpha)
- RPL18 (ribosomal protein L18)
- SH3BP5 (SH3 domain binding protein 5)
- SNTB2 (syntrophin beta 2)
- TUBB6 (tubulin beta 6 class V)
- URI1 (URI1 prefoldin like chaperone)
- XBP1 (X-box binding protein 1)
- ZNF586 (zinc finger protein 586)
- ZNF821 (zinc finger protein 821)
